Organism: Homo sapiens
Source: Enrichr library LINCS L1000 Chem Pert
Set type: genes differentially expressed after treatment with a drug or compound
Resource: https://clue.io/

Up-regulated or higher (34):
ACTL7A, ALG12, APEH, ARFRP1, ARID4B, CASP10, CCHCR1, CD47, CDC14A, CFH, CHD3, DCAF8, DCTN5, DICER1, DNAI2, ELOC, GAR1, GATA3, GORASP2, HSP90B1, HSPH1, HYOU1, IGHM, IL13RA1, KCNJ12,
KLHL21, KLHL35, MELK, NREP, PTK2B, SMAD3, ZNF586, ZSCAN5A, ZSWIM1

Down-regulated or lower (30):
AKR1C3, ALDOA, ALPL, ATXN2, BIRC3, CALU, CD40, CD81, CDH6, CLEC1B, CLINT1, CSGALNACT2, CUL9, CYLC1, CYP2A7, DDX11, FAM120A, IFT122, IFT74, KLK13, MAP2K2, MTMR7, NCR3, NOX4, OR10J1,
RPAP1, STAMBP, STK38, TLE1, XBP1

Gene list: CPC009 A549 6H-BRD-K56593336-10.0
